Organism: Homo sapiens
Source: Harmonizome dataset CMAP Signatures of Differentially Expressed Genes for Small Molecules
Set type: small molecule perturbation
Association: gene-small molecule associations by differential expression of gene following small molecule perturbation
Measurement: gene expression by microarray

Increased expression (99):
DSC2, BTN3A1, CORO7, TEP1, CCNJL, PPARD, OR2F1, GOLGA2, B3GALT4, FLJ11292, FBLN1, NHERF1, LRRC40, DCAF4, RIBC2, PIDD1, BATF3, EVA1B, PCDH9, CASKIN2, SRSF7, SLC17A2, POLR1HASP, LOC647070, CCL20,
CDKN1C, ABHD17B, GTPBP1, FCMR, LIG3, ZNF609, RTEL1, VGLL3, CORO2A, ABHD2, AFG2B, SLC41A3, RARG, DHODH, ZNF710, ABCA11P, NPR2, RAPGEF5, UTP18, CES3, MOBP, DYRK2, TLN2, TMEM53, SLC48A1,
WNT10B, SH3BP2, PPBP, PLXNB3, PRKAA2, UNC45A, C19orf73, SUGP1, A4GALT, NPEPL1, HEG1, ALPI, NKIRAS2, LRRK1, SETD6, CCNO, FAM50B, SEMA3F, IL2RG, GPR17, MYOZ2, MUC1, PTGES2, MYRF, STON1,
YIPF2, UBOX5, EPS8L1, NUDT6, EFNA3, PF4, ZNF34, ETV5, SCARB2, RAB28, TTC38, TRIM33, TSPAN9, DNAJC4, MAPK11, SCAMP5, SHISAL1, HLA-DPA1, EGFL7, RAB3GAP1, CABIN1, ASAP1-IT1, TFAP4, TXLNG

Decreased expression (97):
SLC26A6, ZNF180, PAN2, FA2H, BCL2L2, CTSD, SLC19A2, KLC2, NALF1, HSPA4L, ASB13, HIRA, GNB1L, STK16, MAP3K20, ZDHHC18, ZNF23, BRIP1, KLHL12, RUSC2, CHST12, PARP3, C8ORF60, RBL1, F2R,
USP18, AGPAT3, EXOC2, DDX31, TWSG1, ANKRD36B, HOMER2, TEDC2, DET1, AURKB, ZNF562, MAP4K2, PDZK1, TMEM260, LMNB1, KIFC1, TTBK2, ISL1, TMEM242, KRT86, XRCC1, MIS18BP1, SECISBP2, MON1B, SLC2A6,
SIGLEC15, BDNF, ZNF426, KIZ, FBXW12, EXOSC5, RCAN3, GATC, SNHG20, CYP20A1, PLEKHO2, ZKSCAN3, CDK5RAP2, BCAS3, COBL, GLT8D2, CAMK1, CNNM4, BRAF, TMC5, SCEL, CRYBA2, RAB4B, OLFML2A, PGAP6,
HS1BP3, GALNT12, KDM5C, TRIM5, ZNF408, HYAL3, CCDC91, PALS2, DPM2, SNPH, MAVS, SLC1A3, METTL2B, HDAC7, OXR1, RSRC1, TASP1, SYNJ2BP, DECR2, FGD1, RNF170, BAHD1

Gene set: picotamide-2070
